Organism: Homo sapiens
Source: Enrichr library LINCS L1000 Chem Pert
Set type: genes differentially expressed after treatment with a drug or compound
Resource: https://clue.io/

Up-regulated or higher (32):
ANKRD26, BEX4, CASQ1, CCNF, CENPN, COX5A, CSN3, DHRS12, DTNA, DYNC1LI2, ERBB3, GABRP, GUCY1B1, GUCY1B2, GYS1, HAVCR1, HSPH1, HUS1, IFT122, IGHM, IQCK, IQGAP1, KIAA0509, MEAK7, PRL,
TACC2, TALDO1, TANC2, VIPAS39, WNT7A, WSB2, XK

Down-regulated or lower (42):
- ABCA5 (ATP binding cassette subfamily A member 5)
- ACAD8 (acyl-CoA dehydrogenase family member 8)
- ALDH7A1 (aldehyde dehydrogenase 7 family member A1)
- ANK2 (ankyrin 2)
- ARHGAP25 (Rho GTPase activating protein 25)
- ASGR2 (asialoglycoprotein receptor 2)
- ATG3 (autophagy related 3)
- BATF (basic leucine zipper ATF-like transcription factor)
- BHLHE40 (basic helix-loop-helix family member e40)
- CA4 (carbonic anhydrase 4)
- CACNB1 (calcium voltage-gated channel auxiliary subunit beta 1)
- CCDC144A (coiled-coil domain containing 144A)
- CCHCR1 (coiled-coil alpha-helical rod protein 1)
- CCKBR (cholecystokinin B receptor)
- CD164 (CD164 molecule)
- CNIH1 (cornichon family member 1)
- DOCK5 (dedicator of cytokinesis 5)
- ECPAS (Ecm29 proteasome adaptor and scaffold)
- EIF2B3 (eukaryotic translation initiation factor 2B subunit gamma)
- FAM149B1 (family with sequence similarity 149 member B1)
- FAM153A (family with sequence similarity 153 member A)
- GRN (granulin precursor)
- GTF3C2 (general transcription factor IIIC subunit 2)
- HDAC6 (histone deacetylase 6)
- HFE (homeostatic iron regulator)
- ICA1 (islet cell autoantigen 1)
- KCNH2 (potassium voltage-gated channel subfamily H member 2)
- KCNMA1 (potassium calcium-activated channel subfamily M alpha 1)
- KIAA0319L (KIAA0319 like)
- KIF5C (kinesin family member 5C)
- KIFBP (kinesin family binding protein)
- LEPR (leptin receptor)
- MCTP1 (multiple C2 and transmembrane domain containing 1)
- NALF1 (NALCN channel auxiliary factor 1)
- PAGR1 (PAXIP1 associated glutamate rich protein 1)
- PLS1 (plastin 1)
- RUVBL1 (RuvB like AAA ATPase 1)
- SH3BP5 (SH3 domain binding protein 5)
- SMNDC1 (survival motor neuron domain containing 1)
- TMEM38B (transmembrane protein 38B)
- XBP1 (X-box binding protein 1)
- ZNF768 (zinc finger protein 768)

Set: CPC014 SKB 24H-BRD-K05104363-10.0
